# CRCGN009_HEPG2_24H:M15

Organism: Homo sapiens
Source: Harmonizome dataset Carcinogenome Chemical Perturbation Carcinogenicity Signatures
Set type: small molecule perturbation
Association: gene-small molecule perturbation associations by differential expression of gene following small molecule perturbation
Measurement: gene expression by L1000 assay

[1,1'-biphenyl]-3,3',4,4'-tetramine tetrahydrochloride 5.0 um perturbation at 24 h in HEPG2 (Carcinogenome)

Increased expression (34):
- MINDY1 (MINDY lysine 48 deubiquitinase 1)
- INPP4B (inositol polyphosphate-4-phosphatase type II B)
- MAP7 (microtubule associated protein 7)
- RAB11FIP1 (RAB11 family interacting protein 1)
- PPARG (peroxisome proliferator activated receptor gamma)
- BZW2 (basic leucine zipper and W2 domains 2)
- NOTCH1 (notch receptor 1)
- LPAR2 (lysophosphatidic acid receptor 2)
- LCN2 (lipocalin 2)
- ABHD6 (abhydrolase domain containing 6, acylglycerol lipase)
- VAV3 (vav guanine nucleotide exchange factor 3)
- PLS1 (plastin 1)
- EPHA3 (EPH receptor A3)
- CYCS (cytochrome c, somatic)
- P4HTM (prolyl 4-hydroxylase, transmembrane)
- LYN (LYN proto-oncogene, Src family tyrosine kinase)
- RRS1 (regulator of ribosome synthesis 1)
- STIMATE (STIM activating enhancer)
- HERC6 (HECT and RLD domain containing E3 ubiquitin protein ligase family member 6)
- PRKCH (protein kinase C eta)
- RELB (RELB proto-oncogene, NF-kB subunit)
- FCHO1 (FCH and mu domain containing endocytic adaptor 1)
- MICALL1 (MICAL like 1)
- SMARCD2 (SWI/SNF related BAF chromatin remodeling complex subunit D2)
- EGF (epidermal growth factor)
- MCM9 (minichromosome maintenance 9 homologous recombination repair factor)
- SLC25A16 (solute carrier family 25 member 16)
- TRAK2 (trafficking kinesin protein 2)
- CHEK2 (checkpoint kinase 2)
- AMDHD2 (amidohydrolase domain containing 2)
- BAMBI (BMP and activin membrane bound inhibitor)
- SNX16 (sorting nexin 16)
- GSTZ1 (glutathione S-transferase zeta 1)
- TSPAN6 (tetraspanin 6)

Decreased expression (31):
LDHD, HERPUD1, CASP7, CCNB2, MAPK13, TLCD3A, DNTTIP2, KDM3A, THAP11, IDH1, CCDC86, PPP2R3C, HACD3, HSD17B11, GNAS, HMGCS1, OXA1L, ZMIZ1, GTPBP8, ST6GALNAC2, UGDH, ACAA1, DUSP11, DNMT1, CCNB1,
PCNA, CRELD2, WASHC4, TLR4, LRRC41, SNX11
